# CPC001 PC3 6H-r(+)-skf-81297-10.0

Organism: Homo sapiens
Source: Enrichr library LINCS L1000 Chem Pert
Set type: genes differentially expressed after treatment with a drug or compound
Resource: https://clue.io/

Up-regulated or higher (60):
ADH5, AK2, AKR1C1, ALPG, AMDHD2, ARHGAP35, ASMT, ATP9A, AURKA, C2CD5, C6orf62, CASP10, CDHR1, CLN5, COCH, CORO1A, CRY2, CYBB, CYP2E1, DBH, EFCAB11, EID1, EMC7, ENTREP3, EPOR,
FGA, FMO2, GAR1, GDI2, GPRASP3, GRID2, GRIK1, H2BC8, HLA-DQB1, HUS1, IFI44L, IL17RC, KLK13, LDLRAP1, LSM14A, MAB21L1, MCM3, MNAT1, NOS3, PDE4DIP, PHC1, PHKB, RAB11B, RETREG2, TRPM3,
UBE2C, ZNF783, ZNF821, ZNHIT2, ZSCAN18, ZSCAN2, ZSCAN5A, ZSWIM1, ZXDB, ZXDC

Down-regulated or lower (13):
AKR1C3, BNC2, CBLB, CLN8, COMT, DLK2, DRAM1, FDFT1, GATA3, MTERF3, PHGDH, RAC2, SLC5A6
